Gene set: BRD-K52321331_-666_A375_6.0_h_10.0_um
Species: Homo sapiens
Database: Harmonizome dataset LINCS L1000 CMAP Signatures of Differentially Expressed Genes for Small Molecules
Set type: small molecule perturbation
Association: gene-small molecule associations by differential expression of gene following small molecule perturbation
Measurement: gene expression by L1000 assay

Increased expression (60):
- 1060P11.3
- ACKR3 (atypical chemokine receptor 3)
- ADAMDEC1 (ADAM like decysin 1)
- ADH1C (alcohol dehydrogenase 1C (class I), gamma polypeptide)
- ADIRF (adipogenesis regulatory factor)
- ADM (adrenomedullin)
- AK4 (adenylate kinase 4)
- AUTS2 (activator of transcription and developmental regulator AUTS2)
- BNIP3 (BCL2 interacting protein 3)
- BNIP3L (BCL2 interacting protein 3 like)
- CA2 (carbonic anhydrase 2)
- CAMK2N1 (calcium/calmodulin dependent protein kinase II inhibitor 1)
- CASP7 (caspase 7)
- CDH11 (cadherin 11)
- CELF2 (CUGBP Elav-like family member 2)
- CHI3L1 (chitinase 3 like 1)
- CHIC2 (cysteine rich hydrophobic domain 2)
- CLC (Charcot-Leyden crystal galectin)
- CLIC4 (CLIC family member 4)
- COL11A1 (collagen type XI alpha 1 chain)
- CPA3 (carboxypeptidase A3)
- CSF2RB (colony stimulating factor 2 receptor subunit beta)
- DCN (decorin)
- DEFA4 (defensin alpha 4)
- DEPTOR (DEP domain containing MTOR interacting protein)
- DST (dystonin)
- FTH1 (ferritin heavy chain 1)
- GLRX (glutaredoxin)
- GPC4 (glypican 4)
- GPR137B (G protein-coupled receptor 137B)
- HMGCS2 (3-hydroxy-3-methylglutaryl-CoA synthase 2)
- HMOX1 (heme oxygenase 1)
- IGFBP3 (insulin like growth factor binding protein 3)
- JCHAIN (joining chain of multimeric IgA and IgM)
- KCNJ2 (potassium inwardly rectifying channel subfamily J member 2)
- LXN (latexin)
- MAFB (MAF bZIP transcription factor B)
- MB (myoglobin)
- MEF2C (myocyte enhancer factor 2C)
- MMP1 (matrix metallopeptidase 1)
- OLFM4 (olfactomedin 4)
- PDE4B (phosphodiesterase 4B)
- PIGR (polymeric immunoglobulin receptor)
- PLA2G2A (phospholipase A2 group IIA)
- PTX3 (pentraxin 3)
- RHOB (ras homolog family member B)
- RIOK3 (RIO kinase 3)
- S100A9 (S100 calcium binding protein A9)
- SERPINA1 (serpin family A member 1)
- SERTAD2 (SERTA domain containing 2)
- SIK1 (salt inducible kinase 1)
- SLC39A8 (solute carrier family 39 member 8)
- SORBS2 (sorbin and SH3 domain containing 2)
- SULF1 (sulfatase 1)
- TNFAIP6 (TNF alpha induced protein 6)
- TOX3 (TOX high mobility group box family member 3)
- TXNRD1 (thioredoxin reductase 1)
- VEGFA (vascular endothelial growth factor A)
- WDR7 (WD repeat domain 7)
- WSB1 (WD repeat and SOCS box containing 1)

Decreased expression (26):
- B3GNT1
- CHGB (chromogranin B)
- CBR3 (carbonyl reductase 3)
- EBP (EBP cholestenol delta-isomerase)
- PSMB8 (proteasome 20S subunit beta 8)
- CYP1B1 (cytochrome P450 family 1 subfamily B member 1)
- PNMA1 (PNMA family member 1)
- TIPARP (TCDD inducible poly(ADP-ribose) polymerase)
- DDX39A (DExD-box helicase 39A)
- LDLR (low density lipoprotein receptor)
- DPH2 (diphthamide biosynthesis 2)
- PODXL (podocalyxin like)
- CEMIP2 (cell migration inducing hyaluronidase 2)
- TRAPPC3 (trafficking protein particle complex subunit 3)
- UBE2S (ubiquitin conjugating enzyme E2 S)
- MAGED1 (MAGE family member D1)
- PPARG (peroxisome proliferator activated receptor gamma)
- HPGD (15-hydroxyprostaglandin dehydrogenase)
- BST2 (bone marrow stromal cell antigen 2)
- KIF20A (kinesin family member 20A)
- CDKN3 (cyclin dependent kinase inhibitor 3)
- EXOSC4 (exosome component 4)
- PROM1 (prominin 1)
- LGALS3BP (galectin 3 binding protein)
- TP53BP2 (tumor protein p53 binding protein 2)
- POLG2 (DNA polymerase gamma 2, accessory subunit)
